Gene list: Mst1 Foxo1 Umbilical Vein GSE116033 2
Species: Homo sapiens
Database: Enrichr library RNAseq Automatic GEO Signatures Human
Study: GSE116033
Set type: genes differentially expressed between conditions of a GEO RNA-seq study

Up-regulated or higher (250):
C1orf21, RPA1, TMEM204, FYN, STRADB, TMEM255B, TSPAN9, MEOX2, LRRC1, NID2, GBP2, PITPNC1, AIF1L, CCM2L, CSF1, NEDD4L, PROSER2, CMKLR1, STIM2, MAP3K8, FTL, TSPAN18, PDK2, RFLNB, P4HA3,
MALL, CLDN5, SULF2, ALPL, GPRC5B, A2M, LYVE1, ZSCAN31, SELP, SLC35B2, NXN, HOXD1, HS6ST1, KLF2, INPP5A, EZH1, SLC2A3, SEMA6D, SLC16A13, TPRG1L, SEMA6C, PLVAP, TBXA2R, MTF2, TRIL,
DENND2B, SOX18, C1orf115, CPNE2, LPAR6, ALDH1A1, ARHGAP25, JUP, NONO, EGLN3, ACKR1, RASGRP3, LBH, PIM3, UACA, GNAI1, ADORA2A, CPNE5, KLHDC8B, SPNS2, MTATP6P1, EGFL7, SMPDL3A, ABCG1, H3-3B,
NUDT16, TMEM140, AC008074.1, DYNLT5, PDE7B, GIMAP7, TXNDC5, HLA-DOB, FAP, ASRGL1, CD34, CLIC2, PLA2G15, ITM2A, ZDHHC18, ZDHHC6, FAM110D, IFNGR1, F3, PIK3R2, SALL4, SMAD7, RASD1, PNKD, TERF2IP,
DGKD, SPINK5, NLRX1, TPK1, SMARCE1, ARL4C, RAB11FIP3, HID1, INSR, PLPP1, SLC20A1, PALM, CDC42SE2, NRROS, ASS1, NR4A1, LMO2, PKD1L1, FAM3C, C1QTNF6, PALD1, IL4R, FNDC10, MLX, RAPGEF4,
STK38L, TMEM65, CYTH1, CISH, B3GLCT, TMEM37, TM4SF18, TAPT1, TGFB3, DLL4, CDC25B, SMIM13, IVNS1ABP, TSPAN13, FBXO32, SERPINE2, JAM3, ENDOD1, KLF5, DAPK2, B4GALT3, PCDH12, EMCN, ETS2, KIFC3,
IL6R, HSD17B11, NQO1, CTDSPL, PDGFB, RNF220, CASTOR1, PCTP, HOMER3, TCIM, HDAC5, MMP15, GPAT3, HDAC1, OPN3, C2CD4B, SEMA6B, SHROOM1, ITGB5, PCDHGC3, CCDC80, COLGALT1, BMF, GAS6, PPP2R5A,
GSN, FRAT2, RNF103, RGCC, TMEM150C, LMF1, CYB561, BLCAP, RP11-693N9.2, NRARP, STK10, GRPEL2, AMIGO3, DUSP14, MLEC, GPSM2, DEPP1, TMEM273, CBX2, PRR5, NHERF2, JAK3, CHRNA1, RNF122, ARHGEF15,
FAM171A2, SOCS3, EHD3, SELE, FAM89A, EEIG1, SOX17, GDF3, ORMDL3, RGS3, TRIM16, SPRY1, IL3RA, GDPD5, RASGRF2, LRRC32, SLC40A1, HTRA1, HLX, RBPMS2, TMC7, NOSTRIN, AMFR, CEBPD, SEMA7A,
P3H2, PMP22, ACAP3, MGP, ANKRD46, QRICH2, PRCP, GPR146, KMT5A, PDGFRA, SEMA4C, CCDC74A, UBE2J1, MID1IP1, SAV1, CTNNB1, TRIM16L, PTP4A3, DNM3, GYPC, EDNRB, ZBTB46, LYN, TYRO3, SCARA3

Down-regulated or lower (250):
MYEF2, RSPO3, SV2A, PKIA, ZNF512, PHC1, PLAT, AACS, MEST, AEBP1, SRC, PNPT1, MAP1A, CARD11, APCDD1L, CD38, BASP1, FOSL1, DKK1, RAB8B, SPRED3, ITGB1, TNFSF13B, DNAJB5, PDCD1LG2,
LAMC2, ACADM, PYGL, CCN2, NDP, LTBP4, PDLIM5, SEC14L2, ADTRP, MGAT4A, VARS1, TOX, CSAG3, IL33R, PPP1CB, LAMB2, PLCG2, TMEM158, G0S2, ANPEP, HYOU1, CAMK2N1, NABP1, KCNMA1, HES2,
MAN2B1, MAGED4B, CYFIP2, TPM4, VEPH1, API5, CD74, ARHGAP20, KRT19, PELI1, OASL, ADRB2, DAW1, TBC1D22B, PCNX2, SLC43A3, GOLGA2, SHTN1, FERMT1, LBR, DPF3, GPC1, NOTCH4, ACP7, STEAP3,
STAT2, BIRC3, CPNE7, CXCL11, GALNT12, MTRR, STAB1, MGLL, CD44, BHLHE41, MPP4, CXCL8, NDFIP1, RINL, GALNT1, PARPBP, SPATA20, SPOCD1, GCH1, SMU1, NCF2, TDRD7, CYCS, NBEAL2, BCAR1,
PMAIP1, IRS2, ACADVL, OTOF, PEPD, SLC41A2, UAP1, NR2F1, VAT1L, PTGIR, CCL20, HIF3A, UNC13D, KIF7, ARHGEF40, HPSE, SCG5, LIF, PCDH7, FGF2, PPP1R3C, ACTN2, ERCC2, SELENOI, MYO5B,
LAMB3, FERMT3, IPO4, FAM107B, STX11, MICAL1, CNTNAP1, NTSR1, DGKA, ADAM8, STC1, CIDEA, MAGED4, APOBEC3C, CYP2S1, H2BC18, ATP1B1, NACAD, DOCK2, CD163L1, PLXNA4, ZNF185, PLEKHG4, CLDN11, RPSAP52,
AOX1, NOLC1, CCBE1, TMEM106A, FLII, ZC3HAV1, DHRS9, FXYD6, FOXC2, MYC, SALL2, STK40, IRAK1, ACAD11, TNFRSF8, GRIK5, AGRN, IFIT2, CEND1, EPS8L2, AXL, PCYT1B, GLIPR1, KCNAB1, TRBC2,
BEST3, SMARCA4, HERC5, GTF2E1, TMCO1, TINAGL1, SH2D5, KRT80, SULT1E1, PABPC1L, PITPNM1, SERPIND1, NFE2L3, CORO2B, PTGER4, SERPINB2, SLC16A4, ARHGAP24, CCNA1, PLAU, FKBP10, RND3, PTX3, MMP19, PLCB2,
ERAP2, NKAIN1, PLPBP, CCL5, MR1, IGFBP3, EHBP1L1, CPXM1, PTPRU, BTC, GMIP, FABP3, DHX58, STK4, ANKRD35, DIRAS3, ATP6V1G1, NLGN1, TMEM25, MYH16, PLCD1, ITGA3, CDCP1, CORO1C, EBI3,
APLN, LAMA5, CGN, TRIM69, NRG1, PNMA2, FBLIM1, BMX, MARK3, GPRC5A, COQ10B, NEURL3, PLEKHA6, ELFN2, SEMA3F, SH3RF1, KSR2, LIMK1, FZD8, RP4-539M6.19, TRAF1, TNFAIP3, CFAP54, ZNF438, SPOCK1
